Organism: Homo sapiens
Source: Enrichr library LINCS L1000 Chem Pert
Set type: genes differentially expressed after treatment with a drug or compound
Resource: https://clue.io/

Up-regulated or higher (163):
LTBP3, ZNF91, NRIP1, HLA-DQA1, ABCC3, CALCOCO1, ST13, DCN, CST1, MAF, ADAM28, HMOX1, SH3BGRL, CEACAM6, ITGA5, DUSP1, TGM2, SPOCK1, RNF128, FXR1, ITPR3, SDC4, CAMK2N1, SLC67A1, BTG1,
HLA-DPA1, ITGB4, WSB1, EFNA1, HSD17B11, ATP5MC2, IL6R, CFLAR, ARMCX6, TSC22D3, EIF4B, LTBP1, DUSP4, AGR2, NR3C1, SOS2, NMRK1, YPEL5, GPX4, MFAP5, COL10A1, SQSTM1, KLF6, CEACAM5, AHNAK2,
DUSP5, ADGRG6, PEX11A, CDK19, ADIRF, VPS51, WDTC1, TFPI, ITGAV, SPATA20, GSN, HMGA2, TFPI2, DNAJB2, AKAP12, KLF4, FNBP1, FN1, IGFBP6, MAOA, APOD, HLA-E, FEZ1, AHNAK, SERPINE1,
RBKS, LDOC1, CA1, RARRES1, NRN1, NPIPB3, GUSBP3, GPC4, FOSB, EZR, PLAAT3, MXRA5, HBP1, VAT1, LETMD1, SPINK2, ETHE1, SNHG32, ST6GALNAC2, GPRC5A, WDR13, ZYX, GCC2, EGFR, LTBP2,
SELENOP, MFGE8, MYL9, R3HDM4, IGBP1, IGFBP7, DKK3, MICAL1, PPL, MGAT4B, PYGB, KRT19, NEAT1, MINDY1, LRP10, SULF1, NOP53, HOPX, OPTN, ARMCX1, AREG, TM4SF1, TCIM, SPINT1, FAXDC2,
CCNG2, RPS6KA2, IDS, MTMR11, ATP9A, CD9, SIK1, KLHL24, TNFAIP3, RIOK3, NT5E, SOX4, MET, KDM3A, TPP1, LGALS3, RPS4Y1, COMP, IRS2, BIK, GAA, LAMP2, RGS10, GPR137B, ISG20,
WDR45, UBXN1, MAFF, EIF5A, MYO6, DHDDS, PCBP2, SLC1A1, PLAU, LAMC2, LXN, PTK2B, MTSS1

Down-regulated or lower (128):
SCD, SCARB1, TUBG1, CDC7, DONSON, SHCBP1, BRCA1, DHFR, SDC2, MCM6, RFC3, RPA2, PRPS1, DHRS2, SCGB2A1, S100A4, GINS1, BUB1, CDC6, DDIT4, MCM2, MCAM, CENPN, RRM1, ADI1,
LAPTM4B, TRIP13, RFC2, ATAD2, ALOX5, NCAPG2, SPC25, VRK1, PSPH, CCNA2, POLR3K, KPNA2, ACSL1, MAD2L1, LTF, DLGAP5, CDC25A, FGFR3, ELAVL1, RFC4, MCM4, IFRD2, CYTL1, LBR, CSE1L,
UNG, RFC5, KIF20A, PPIF, CCT5, ASPM, TMPO, MLEC, TFDP1, PARP2, KIF14, DBF4, MCM10, CENPU, TIMELESS, RANBP1, EXOSC9, TFRC, UBE2S, CCNF, NEK2, ZWINT, NDC80, ALG8, CKAP4,
CDK1, ASF1B, POLE2, HAT1, POP5, IARS1, NCAPG, AURKA, NEIL3, PLK1, DTL, NOP56, SDF2L1, BIRC5, FEN1, MECOM, RRM2, HSPA4L, PSAT1, PDIA4, NUP107, TMEM97, LRIG1, CDC45, TOP2A,
CDK2, EXO1, MSH6, PBK, RAD51AP1, BCHE, LEF1, GINS2, TYMS, NME1, MYCBP, CYCS, SKP2, NOLC1, LMNB1, DSCC1, SLPI, PHGDH, SUB1, CEP55, PCNA, NAV3, HSPA14, SEH1L, STMN1,
EZH2, MCM3, KIF18B

Set: LJP005 MCF10A 24H-NVP-BEZ235-0.12
